Gene set: CPC006 SKMEL28 6H-BRD-K73261812-10.0
Species: Homo sapiens
Database: Enrichr library LINCS L1000 Chem Pert
Set type: genes differentially expressed after treatment with a drug or compound
Resource: https://clue.io/

Up-regulated or higher (77):
- ITGA5 (integrin subunit alpha 5)
- IPPK (inositol-pentakisphosphate 2-kinase)
- NPAS1 (neuronal PAS domain protein 1)
- ATP6V0E1 (ATPase H+ transporting V0 subunit e1)
- DNAJB4 (DnaJ heat shock protein family (Hsp40) member B4)
- SLC30A10 (solute carrier family 30 member 10)
- HGD (homogentisate 1,2-dioxygenase)
- APOA1 (apolipoprotein A1)
- IGHM (immunoglobulin heavy constant mu)
- FBXO9 (F-box protein 9)
- MVB12B (multivesicular body subunit 12B)
- INF2 (inverted formin 2)
- AZGP1 (alpha-2-glycoprotein 1, zinc-binding)
- ADRB2 (adrenoceptor beta 2)
- NR0B2 (nuclear receptor subfamily 0 group B member 2)
- C5 (complement C5)
- FLT1 (fms related receptor tyrosine kinase 1)
- DMWD (DM1 locus, WD repeat containing)
- OR1D2 (olfactory receptor family 1 subfamily D member 2)
- MNAT1 (MNAT1 component of CDK activating kinase)
- RPAP1 (RNA polymerase II associated protein 1)
- ITGA6 (integrin subunit alpha 6)
- LIMCH1 (LIM and calponin homology domains 1)
- WASHC3 (WASH complex subunit 3)
- NR2E3 (nuclear receptor subfamily 2 group E member 3)
- NOL7 (nucleolar protein 7)
- ADCY2 (adenylate cyclase 2)
- PPP1R14B (protein phosphatase 1 regulatory inhibitor subunit 14B)
- GRIK1 (glutamate ionotropic receptor kainate type subunit 1)
- ERG (ETS transcription factor ERG)
- APBA1 (amyloid beta precursor protein binding family A member 1)
- ATP2B1 (ATPase plasma membrane Ca2+ transporting 1)
- ADSL (adenylosuccinate lyase)
- PPP1CC (protein phosphatase 1 catalytic subunit gamma)
- ACTG1 (actin gamma 1)
- NFIB (nuclear factor I B)
- KLHL27 (kelch like family member 27)
- C2CD5 (C2 calcium dependent domain containing 5)
- TIMM8A (translocase of inner mitochondrial membrane 8A)
- RBM15B (RNA binding motif protein 15B)
- KNG1 (kininogen 1)
- PRNP (prion protein (Kanno blood group))
- ADH5 (alcohol dehydrogenase 5 (class III), chi polypeptide)
- FAM13B (family with sequence similarity 13 member B)
- ATP2A3 (ATPase sarcoplasmic/endoplasmic reticulum Ca2+ transporting 3)
- TRIM13 (tripartite motif containing 13)
- LOC100499177
- FUT9 (fucosyltransferase 9)
- CALY (calcyon neuron specific vesicular protein)
- TM6SF1 (transmembrane 6 superfamily member 1)
- PPP2R5A (protein phosphatase 2 regulatory subunit B'alpha)
- FAM234B (family with sequence similarity 234 member B)
- UCP3 (uncoupling protein 3)
- CCL25 (C-C motif chemokine ligand 25)
- PPP2R5D (protein phosphatase 2 regulatory subunit B'delta)
- KATNA1 (katanin catalytic subunit A1)
- PLA2G2E (phospholipase A2 group IIE)
- UBQLN2 (ubiquilin 2)
- NEUROG3 (neurogenin 3)
- ASRGL1 (asparaginase and isoaspartyl peptidase 1)
- FLNA (filamin A)
- KRT12 (keratin 12)
- HDGFL3 (HDGF like 3)
- CORIN (corin, serine peptidase)
- EPOR (erythropoietin receptor)
- ZWINT (ZW10 interacting kinetochore protein)
- XK (X-linked Kx blood group antigen, Kell and VPS13A binding protein)
- ARID4B (AT-rich interaction domain 4B)
- CEP76 (centrosomal protein 76)
- ARHGAP12 (Rho GTPase activating protein 12)
- CROCC (ciliary rootlet coiled-coil, rootletin)
- HSD17B11 (hydroxysteroid 17-beta dehydrogenase 11)
- KCNMA1 (potassium calcium-activated channel subfamily M alpha 1)
- DNAH9 (dynein axonemal heavy chain 9)
- MRPL24 (mitochondrial ribosomal protein L24)
- TBC1D1 (TBC1 domain family member 1)
- CDH3 (cadherin 3)

Down-regulated or lower (49):
- ACO2 (aconitase 2)
- HTR5A (5-hydroxytryptamine receptor 5A)
- SEC22B (SEC22 homolog B, vesicle trafficking protein)
- UBE3B (ubiquitin protein ligase E3B)
- CHIC2 (cysteine rich hydrophobic domain 2)
- AMZ2 (archaelysin family metallopeptidase 2)
- STAT5B (signal transducer and activator of transcription 5B)
- AIMP2 (aminoacyl tRNA synthetase complex interacting multifunctional protein 2)
- ZPBP (zona pellucida binding protein)
- EIF4E (eukaryotic translation initiation factor 4E)
- HFE (homeostatic iron regulator)
- ZNHIT6 (zinc finger HIT-type containing 6)
- ARPP19 (cAMP regulated phosphoprotein 19)
- RFX5 (regulatory factor X5)
- IGHM (immunoglobulin heavy constant mu)
- LPGAT1 (lysophosphatidylglycerol acyltransferase 1)
- ZNF79 (zinc finger protein 79)
- CRYZL1 (crystallin zeta like 1)
- CACNB1 (calcium voltage-gated channel auxiliary subunit beta 1)
- PGRMC1 (progesterone receptor membrane component 1)
- PLPP1 (phospholipid phosphatase 1)
- ZNHIT2 (zinc finger HIT-type containing 2)
- ATF7IP (activating transcription factor 7 interacting protein)
- BBS4 (Bardet-Biedl syndrome 4)
- CD27 (CD27 molecule)
- LRP10 (LDL receptor related protein 10)
- FAM120A (family with sequence similarity 120 member A)
- AKR1C1 (aldo-keto reductase family 1 member C1)
- CA12 (carbonic anhydrase 12)
- EML3 (EMAP like 3)
- MELK (maternal embryonic leucine zipper kinase)
- ITIH4 (inter-alpha-trypsin inhibitor heavy chain 4)
- ASGR2 (asialoglycoprotein receptor 2)
- FAM131B (family with sequence similarity 131 member B)
- ARID3B (AT-rich interaction domain 3B)
- CASP3 (caspase 3)
- ATXN7L1 (ataxin 7 like 1)
- CRB1 (crumbs cell polarity complex component 1)
- ADAMTS2 (ADAM metallopeptidase with thrombospondin type 1 motif 2)
- ARID1A (AT-rich interaction domain 1A)
- DAG1 (dystroglycan 1)
- ZSCAN12 (zinc finger and SCAN domain containing 12)
- ZNF783 (zinc finger protein 783)
- CR2 (complement C3d receptor 2)
- PSMB10 (proteasome 20S subunit beta 10)
- KCNJ12 (potassium inwardly rectifying channel subfamily J member 12)
- CENPC (centromere protein C)
- CACNA1I (calcium voltage-gated channel subunit alpha1 I)
- CCL22 (C-C motif chemokine ligand 22)
